CA14
Homo sapiens, Harmonizome dataset CM4AI KOLF21J CRISPRi Gene Perturbation Atlas

carbonic anhydrase XIV. Carbonic anhydrases (CAs) are a large family of zinc metalloenzymes that catalyze the reversible hydration of carbon dioxide. They participate in a variety of biological processes, including respiration, calcification, acid-base balance, bone resorption, and the formation of aqueous humor, cerebrospinal fluid, saliva, and gastric acid. They show extensive diversity in tissue distribution and in their subcellular localization. CA XIV is predicted to be a type I membrane protein and shares highest sequence similarity with the other transmembrane CA isoform, CA XII; however, they have different patterns of tissue-specific expression and thus may play different physiologic roles. [provided by RefSeq, Jul 2008] (NCBI Entrez Gene Database, 23632)

Set type: gene perturbation
Association: gene-gene perturbation associations by differential expression of gene A following perturbation of gene B
Measurement: gene expression by RNA-seq

Increased expression (275):
C4orf50, EPHA3, KCTD19, C1orf116, CCR10, WFDC1, ARGFX, BIN2, SLC28A1, APOL6, CXCL14, SPATA22, ADGRF1, MEIOB, TLDC2, TRIML1, ARRDC2, DRC5, SLC22A7, SP6, LRRTM1, PCDHAC2, RSPO3, AKR7L, FAM167B,
MUSK, RFPL2, SLC9C2, C19orf38, SSTR1, BTK, CELF6, BTN1A1, SLC26A9, ADAMTS15, GFRA3, IL5RA, PDZD9, SLC46A3, FGL2, CORT, TNFAIP6, ARSI, DRP2, TAS2R13, CPLX1, LCN12, HSD3B7, HMX1, TPPP,
HIC1, ATAD3B, LEP, GRM6, DIO3, HYPK, B3GALT2, PCDH8, C2orf80, SLC10A5, KCNE1, CRX, CX3CR1, NUDT18, HBZ, HBB, MEIG1, SPMIP10, FYB1, STATH, GBP4, UNC93A, VN1R1, DNAAF1, CEACAM8,
MUSTN1, IFIT1B, NHLH1, BDKRB2, FOXC2, HTD2, MYOCOS, CCN5, EPCIP, FAM240C, FAM240A, IRF2-DT, LOC124906010, H4C15, IHO1, TMEM225B, ODAPH, CBY2, DUSP29, CFAP141, MYPN, OSTN, CHRD, MAGEB3, SCRG1,
OR2A1, LBHD1, TSSK4, FAM187B, ABCC3, CD274, ZACN, MYBPHL, SLC6A2, BBS5, OLAH, CATSPER3, CSAG3, CNGA4, WNT9B, UTS2, PGLYRP1, PIWIL1, ZAN, LEF1, IL5, OR2A14, LRIT3, ULBP1, MAP3K7CL,
TMEM150B, CXCR4, RNASE11, CAMK2B, ERICH6B, SLC32A1, ADAM8, C11orf16, SLC6A12, NPBWR1, MAB21L2, PCDHGA4, MCCD1, GSTT2B, POF1B, PMP2, FBXO39, GP1BB, KRT2, KRT3, TMEM132E, DNAJB13, CLIC2, APLNR, MRGPRE,
HAMP, DNAH12, PLA1A, KLK15, ZFP41, INMT, SERPINB7, SERPINB5, ASTN2, ADAM18, C10orf105, CLEC18A, SLC17A3, ZPBP, ZNF831, GOLGA8J, RBBP8NL, RGS4, FBXL22, KLK6, CHIT1, SLC4A1, ARL13A, CRYBA1, GFRAL,
PDCD1LG2, AGAP2, SPHKAP, IDI2, RGS8, GOLGA8R, CD3E, CLCNKA, ACTR3C, DDX4, PSORS1C1, EPO, AOC3, MC5R, ALOX5AP, GALNT15, C10orf90, PGM5, R3HDML, ZC3H11B, MAGEC3, NLRP3, GALNT5, GPRC5A, KRTAP13-4,
TAS2R46, TMIGD3, TRIM29, PRSS56, IHH, GPR50, C5orf46, ANKRD62, KLRD1, CHD9NB, LRRK2, PLTP, MIA2, MYRIP, USP44, PTRH2, RHBG, MYT1L, TRPC3, INF2, SETX, AP1S2, UBR4, MAPKAPK5, NOL9,
SEMA3G, ZNF764, CAND2, AGO4, NAP1L4, ARL11, DDX31, MGME1, MYSM1, RAD23A, PRRT3, MRPS10, PWWP2A, RLN1, TRIQK, LEKR1, RAD51AP2, SYCE3, BRF2, PVALEF, SERPINA10, ZGLP1, EVC2, SNX30, CKAP4,
EXD1, NUP214, PAPSS1, RBM45, MKKS, PLS1, RAB10, KIAA2012, LECT2, PAPOLA, SPACA6, SCGB2B2, PCNX2, NBAS, TMEM132B, HSD17B7, ASGR1, PADI4, RNF25, PCDH11X, GBE1, CKAP2L, TSNARE1, EML6, TRPC4

Decreased expression (111):
- KDM3B (lysine demethylase 3B)
- SLITRK4 (SLIT and NTRK like family member 4)
- DISP2 (dispatched RND transporter family member 2)
- MMP21 (matrix metallopeptidase 21)
- HERC3 (HECT and RLD domain containing E3 ubiquitin protein ligase 3)
- UQCRHL (ubiquinol-cytochrome c reductase hinge protein like)
- TRPT1 (tRNA phosphotransferase 1)
- ZNF563 (zinc finger protein 563)
- TMEM190 (transmembrane protein 190)
- IL6R (interleukin 6 receptor)
- C5AR1 (complement C5a receptor 1)
- TXLNB (taxilin beta)
- FAM186B (family with sequence similarity 186 member B)
- TSPO (translocator protein)
- DGAT2L6 (diacylglycerol O-acyltransferase 2 like 6)
- CASS4 (Cas scaffold protein family member 4)
- SULT1A2 (sulfotransferase family 1A member 2)
- ANKRD2 (ankyrin repeat domain 2)
- LY6G5C (lymphocyte antigen 6 family member G5C)
- NHLH2 (nescient helix-loop-helix 2)
- ANGPTL1 (angiopoietin like 1)
- SFXN3 (sideroflexin 3)
- CCDC142 (coiled-coil domain containing 142)
- FDXACB1 (ferredoxin-fold anticodon binding domain containing 1)
- PTGER4 (prostaglandin E receptor 4)
- G0S2 (G0/G1 switch 2)
- TAMALIN (trafficking regulator and scaffold protein tamalin)
- SLC49A3 (solute carrier family 49 member 3)
- HCN3 (hyperpolarization activated cyclic nucleotide gated potassium channel 3)
- KYNU (kynureninase)
- HABP4 (hyaluronan binding protein 4)
- ANGPT4 (angiopoietin 4)
- PLD6 (phospholipase D family member 6)
- TFPI (tissue factor pathway inhibitor)
- IFT70B (intraflagellar transport 70B)
- ARAP1 (ArfGAP with RhoGAP domain, ankyrin repeat and PH domain 1)
- CD247 (CD247 molecule)
- ADAP1 (ArfGAP with dual PH domains 1)
- COL20A1 (collagen type XX alpha 1 chain)
- P2RY12 (purinergic receptor P2Y12)
- RSPH6A (radial spoke head 6 homolog A)
- ZNF703 (zinc finger protein 703)
- PI15 (peptidase inhibitor 15)
- PIH1D2 (PIH1 domain containing 2)
- DGCR6 (DiGeorge syndrome critical region gene 6)
- HPD (4-hydroxyphenylpyruvate dioxygenase)
- CBX4 (chromobox 4)
- SLC5A9 (solute carrier family 5 member 9)
- SNX31 (sorting nexin 31)
- PDE6G (phosphodiesterase 6G)
- KHDRBS2 (KH RNA binding domain containing, signal transduction associated 2)
- NTNG2 (netrin G2)
- MRPL32 (mitochondrial ribosomal protein L32)
- MTMR14 (myotubularin related protein 14)
- TAFA1 (TAFA chemokine like family member 1)
- WDR83OS (WD repeat domain 83 opposite strand)
- ARMC2 (armadillo repeat containing 2)
- PHOSPHO2-KLHL23 (PHOSPHO2-KLHL23 readthrough)
- STXBP3 (syntaxin binding protein 3)
- AP1M2 (adaptor related protein complex 1 subunit mu 2)
- RPL14 (ribosomal protein L14)
- MGST1 (microsomal glutathione S-transferase 1)
- SMARCB1 (SWI/SNF related BAF chromatin remodeling complex subunit B1)
- SNRPB2 (small nuclear ribonucleoprotein polypeptide B2)
- POLDIP2 (DNA polymerase delta interacting protein 2)
- NUP58 (nucleoporin 58)
- PCBP4 (poly(rC) binding protein 4)
- AGAP9 (ArfGAP with GTPase domain, ankyrin repeat and PH domain 9)
- DCAF12 (DDB1 and CUL4 associated factor 12)
- RPS23 (ribosomal protein S23)
- IFT74 (intraflagellar transport 74)
- PPIB (peptidylprolyl isomerase B)
- RMI1 (RecQ mediated genome instability 1)
- PCGF1 (polycomb group ring finger 1)
- FBRS (fibrosin)
- FAM24B (family with sequence similarity 24 member B)
- PROCA1 (protein interacting with cyclin A1)
- RBKS (ribokinase)
- EMD (emerin)
- NLRC5 (NLR family CARD domain containing 5)
- TNFRSF25 (TNF receptor superfamily member 25)
- UQCC5 (ubiquinol-cytochrome c reductase complex assembly factor 5)
- C5orf63 (chromosome 5 open reading frame 63)
- TERF2 (telomeric repeat binding factor 2)
- NOAZFP (nucleolar atypical zinc finger)
- LARS1 (leucyl-tRNA synthetase 1)
- MIF (macrophage migration inhibitory factor)
- IL1RAP (interleukin 1 receptor accessory protein)
- DDX18 (DEAD-box helicase 18)
- SNX16 (sorting nexin 16)
- CFL2 (cofilin 2)
- CRELD2 (CRELD disulfide isomerase 2)
- PCBD1 (pterin-4 alpha-carbinolamine dehydratase 1)
- STX6 (syntaxin 6)
- P4HA2 (prolyl 4-hydroxylase subunit alpha 2)
- KRABD4 (KRAB domain containing 4)
- SDF2 (stromal cell derived factor 2)
- AFF2 (ALF transcription elongation factor 2)
- ABCG1 (ATP binding cassette subfamily G member 1)
- ZFP69 (ZFP69 zinc finger protein)
- PPFIA1 (PPFI scaffold protein A1)
- IGSF9B (immunoglobulin superfamily member 9B)
- TTN (titin)
- LLGL2 (LLGL scribble cell polarity complex component 2)
- PDAP1 (PDGFA associated protein 1)
- ARFGAP3 (ARF GTPase activating protein 3)
- NALCN (sodium leak channel, non-selective)
- SLFN5 (schlafen family member 5)
- TGFBRAP1 (transforming growth factor beta receptor associated protein 1)
- TEX15 (testis expressed 15, meiosis and synapsis associated)
- GMNN (geminin DNA replication inhibitor)
